Organism: Mus musculus
Source: Enrichr library Microbe Perturbations from GEO
Set type: genes differentially expressed after infection
Resource: http://www.ncbi.nlm.nih.gov/geo/

Up-regulated or higher (467):
Cdkn2a, Ctse, Dnase1l1, Rhag, Snhg3, Cdc20, Arhgap11a, Ifit2, Lat, Ndc80, Rora, Abca13, Ccne1, Il1rl1, Cdca8, Slc6a20a, Ly75, Glipr2, C2, Acp2, Optn, Alad, Rnf19b, Slc43a1, Akr1c12,
Socs1, Mmp2, Fn3k, Cks1b, Sgo1, C1qtnf12, Hmbs, Ect2, Pilra, Lig1, Rrm1, Cd14, Il1b, Ncapg2, Apol6, Ly6c1, Sirpa, AU015536, Ifit1, Cenpi, Kif20a, Wfdc17, Cpox, Cxcl16, Ctla4,
Lst1, Il1a, AI661323, Hmgb2, Spdl1, Got1, Stat1, Tfec, Nlrc5, Clec7a, Parp9, Il1rn, Psmb10, Spc24, Dkk3, E2f8, Atp6v0d2, Isg15, Oasl2, Pdgfc, Slc4a1, C1qa, Chac2, Serpinb9, Cks2,
Cd68, Il18r1, Fgl2, Ninj1, Uhrf1, Rpa2, Espl1, Abhd3, Cenpl, Mki67, Cenpn, Pheta2, Prdm1, Tspo2, Tk1, Pdcd1lg2, Slc43a3, Ubd, Ctsc, 5230400M06Rik, Col3a1, Cenpk, Bcl2l14, Cip2a, Il15,
Ccl3, Fcgr4, Hk2, Havcr2, Upp1, Cyp4v3, Cxcl9, Hmmr, Bhlhe40, Tgtp1, Shcbp1, Smpdl3b, Aaas, Syce2, Ly6i, Ypel4, Cebpb, Igsf6, Mt2, Spag5, Esco2, Btnl10, Redrum, Rhd, Tlcd4,
Ltf, Cenps, Nuf2, A2m, Gmnn, Il18rap, Ifi47, Mad2l1, Tfr2, Prc1, Ccnb2, Gca, Litaf, Kif11, Dbp, P2ry6, Serpine1, Slamf7, Mybl2, Nfe2, Alas1, Marchf8, Slc38a6, A430093F15Rik, Fnip2,
Gng12, Ifi44, Plk1, Gbp2b, Ccl2, Cd3e, Ncaph, Ncapg, Mmp3, Cdca2, Tlr6, Cenpe, Slc38a5, Ckap2, Apol8, Slc11a1, Ccr5, Pkm, Gna15, Hemgn, Col6a3, Syt11, Iigp1, Mlkl, Mis18bp1,
Snx24, Saa3, Abcg2, Blm, Gfi1b, Mmp13, Batf2, Pbk, Ms4a6d, Ezh2, St3gal5, Epor, Ier3, Ckap2l, Acod1, Gm2897, Snx10, Clspn, Dtl, Nampt, Clec4d, Procr, Cxcr6, Irgm2, Inhca,
Il12rb1, Fas, Gcsam, Blvrb, Ca1, Clec4e, Socs3, Dhrs11, Fbxo5, Cdc6, Ngp, Ccrl2, Zwilch, Gbp10, Kntc1, Hmgb3, Top2a, Mitf, Birc5, Ube2c, Rgs1, Fpr1, Aldh1a1, Diaph3, GM6453,
Depdc1a, Ctsd, Ccne2, Gstt2, Irgm1, Lcn2, Ccl8, Nr1h3, Paox, Melk, Pla1a, Gins2, Lrr1, Fpr2, Cdr2, Il15ra, Epb42, Sytl2, Cenpp, Tspan33, Fmnl2, Kif22, Glrx, Xdh, Ubac1,
Il21, Jun, Ccl5, Parp12, Mcm2, Il2rb, Mcub, Nkg7, Gbp8, Rad51, Ccl12, Rgs13, Sox6, Pnp2, Tlr2, Ppp1r15a, 4930579G24Rik, Klrg1, Gbp3, Gpnmb, Calhm6, Gzma, Asns, G6pdx, Entpd1,
Cst7, Slc15a3, Tnfaip2, Tmem106a, Knl1, Lmnb1, Slamf8, Lap3, Anxa4, Gstm5, Cxcl10, Cd274, Cdkn1a, Racgap1, Mageb16, Kel, Ube2t, Cadm1, Gzmk, Prdx2, Mns1, Ctla2b, Klf1, Nupr1, Cd5l,
Aicda, Rfc5, Cenph, Dram1, Lgals1, Mgst3, Zdhhc2, Ccl4, Lgals3bp, Tbx21, Col5a2, Cenpf, Anln, AW112010, Ca2, Tex52, E130014H10Rik, Il18bp, Igtp, Gbp7, Lime1, Mmp12, Sowaha, Gpsm2, Ces2g,
Brca2, Fhdc1, Ada, Bub1, 2210016H18Rik, Fcgr1, Anpep, Dyrk3, Klrk1, Nod1, C1s1, Serpina3g, AI607873, Noct, Ahsp, Casp4, Aspm, Zbp1, Rad51ap1, Dsn1, Tal1, Ttc39c, Aurka, Trim10, Timp1,
Slpi, Apol7b, Haspin, Mpo, Flrt2, A730089K16Rik, Rfc4, Rmdn3, Svbp, Ighg1, Il12b, Tmcc2, Ptgs2, Slc35f5, Camp, Lpcat2, Ighg2b, Pla2g4a, Ccl6, Asf1b, Coxfa4l3, Stil, Mfsd12, 2310031A07Rik, Cenpm,
E2f7, Gins1, Ppt2, Ifit3, Ccnf, Spint1, Gypa, Icos, Ikbke, GM3601, Aurkb, Icam4, Cdk1, Pdzk1ip1, Plscr1, Baiap3, Hpse, Sema4a, Irf1, Mmp14, Samd14, Hk3, Cxcr3, Id2, Tnfrsf25,
Gbp2, Aqp1, Rrm2, Apol11b, Fcgr3, Urod, Gzmb, Cldn13, Pole, Pdcd1, Klrc1, C1qc, Cxcl5, Pik3r6, Gas2l3, Hcar2, Lpl, Spn, Gpr68, Clec5a, Spta1, Fabp5, Ccna2, 2900076A13Rik, Msr1,
Lag3, Kif4, H2ac23, Neil3, Wars1, Kif18b, Ifit1bl1, C1qb, Pla2g7, Cdca5, Gbp6, GM2397, Cd300lf, Kcnn4, Lilrb4a, Cdkn3, Lockd, Tspan4, Casp1, Klra2, Plk4, H2-Q8, Ifng, Lgals3, Plin2,
Gata1, Sh2d1a, Stmn1, Cfd, Cd200r4, Ifih1, Ccnb1, C1ra, Prg2, Ddias, Ermap, Plaat3, Kcne4, Fasl, Gpr31b, Ccp110, Gvin1

Down-regulated or lower (133):
- Pxdc1 (PX domain containing 1)
- Ell3 (elongation factor RNA polymerase II-like 3)
- Trim30b (tripartite motif-containing 30B)
- AW555355 (expressed sequence AW555355)
- Cela1 (chymotrypsin-like elastase family, member 1)
- A630057N01Rik (RIKEN cDNA A630057N01 gene)
- Neurl3 (neuralized E3 ubiquitin protein ligase 3)
- Pisd-ps1 (phosphatidylserine decarboxylase, pseudogene 1)
- Cela2a (chymotrypsin-like elastase family, member 2A)
- 2810040C05Rik (RIKEN cDNA 2810040C05 gene)
- Ccl21a (C-C motif chemokine ligand 21 (serine))
- A630081D01Rik (RIKEN cDNA A630081D01 gene)
- Ralgps2 (Ral GEF with PH domain and SH3 binding motif 2)
- Serpinb7 (serine (or cysteine) peptidase inhibitor, clade B, member 7)
- LOC552911
- 2310050P20Rik (RIKEN cDNA 2310050P20 gene)
- Amy2a4 (amylase 2a4)
- Igfbp3 (insulin-like growth factor binding protein 3)
- LOC552901
- Gm4274 (predicted gene 4274)
- Tespa1 (thymocyte expressed, positive selection associated 1)
- AU021001 (expressed sequence AU021001)
- Cd55 (CD55 molecule, decay accelerating factor for complement)
- 2810427A07Rik (RIKEN cDNA 2810427A07 gene)
- Fcna (ficolin A)
- Gm5589 (predicted gene 5589)
- Dmbt1 (deleted in malignant brain tumors 1)
- Cxxc5 (CXXC finger 5)
- B130040O20Rik (RIKEN cDNA B130040O20 gene)
- Rbms3 (RNA binding motif, single stranded interacting protein)
- Rtn1 (reticulon 1)
- Vmn2r84 (vomeronasal 2, receptor 84)
- Cela3b (chymotrypsin-like elastase family, member 3B)
- Pnliprp2 (pancreatic lipase-related protein 2)
- C230085N15Rik (RIKEN cDNA C230085N15 gene)
- 2610020P09Rik (RIKEN cDNA 2610020P09 gene)
- Ctrl (chymotrypsin-like)
- Ankrd52 (ankyrin repeat domain 52)
- Klre1 (killer cell lectin-like receptor family E member 1)
- 6720418B01Rik (RIKEN cDNA 6720418B01 gene)
- Gm16489 (predicted gene 16489)
- A630001G21Rik (RIKEN cDNA A630001G21 gene)
- Zg16 (zymogen granule protein 16)
- C130075A20Rik
- Rnase1 (ribonuclease, RNase A family, 1 (pancreatic))
- E430014B02Rik (RIKEN cDNA E430014B02 gene)
- Marco (macrophage receptor with collagenous structure)
- Try5 (trypsin 5)
- Cd209b (CD209b antigen)
- Ly6d (lymphocyte antigen 6 family member D)
- Il22ra2 (interleukin 22 receptor, alpha 2)
- Pnlip (pancreatic lipase)
- 5830436I19RIK
- Tubb2b (tubulin, beta 2B class IIB)
- S1pr1 (sphingosine-1-phosphate receptor 1)
- Kazald1 (Kazal-type serine peptidase inhibitor domain 1)
- D4Ertd76e (DNA segment, Chr 4, ERATO Doi 76, expressed)
- Gm9900 (predicted gene 9900)
- 2310035P21Rik (RIKEN cDNA 2310035P21 gene)
- 5430427G11Rik (RIKEN cDNA 5430427G11 gene)
- AI447881 (expressed sequence AI447881)
- Klk1 (kallikrein 1)
- Cpa2 (carboxypeptidase A2, pancreatic)
- AY512938
- Tsga13 (testis specific gene A13)
- Cd244a (CD244 molecule A)
- 9530059O14Rik (RIKEN cDNA 9530059O14 gene)
- Inpp5f (inositol polyphosphate-5-phosphatase F)
- Cyp39a1 (cytochrome P450, family 39, subfamily a, polypeptide 1)
- Timd4 (T cell immunoglobulin and mucin domain containing 4)
- Stbd1 (starch binding domain 1)
- Igkv15-103 (immunoglobulin kappa chain variable 15-103)
- Ctrb1 (chymotrypsinogen B1)
- Cpa1 (carboxypeptidase A1, pancreatic)
- 4833423F13Rik (RIKEN cDNA 4833423F13 gene)
- Gm7536 (predicted gene 7536)
- LOC100504841
- Kmo (kynurenine 3-monooxygenase)
- Dapl1 (death associated protein-like 1)
- Smoc2 (SPARC related modular calcium binding 2)
- C78704 (expressed sequence C78704)
- Heg1 (heart development protein with EGF-like domains 1)
- Sik1 (salt inducible kinase 1)
- Krt80 (keratin 80)
- Lypd6b (LY6/PLAUR domain containing 6B)
- Klhl14 (kelch-like 14)
- St8sia6 (ST8 alpha-N-acetyl-neuraminide alpha-2,8-sialyltransferase 6)
- 5830408C22Rik (RIKEN cDNA 5830408C22 gene)
- AA407107 (expressed sequence AA407107)
- 4930426D05Rik (RIKEN cDNA 4930426D05 gene)
- Nr4a1 (nuclear receptor subfamily 4, group A, member 1)
- Cpm (carboxypeptidase M)
- Siglech (sialic acid binding Ig-like lectin H)
- 4833403J16Rik (RIKEN cDNA 4833403J16 gene)
- Lef1 (lymphoid enhancer binding factor 1)
- Cpb1 (carboxypeptidase B1)
- Tcstv6a (Tcstv family member 6A)
- Reg1 (regenerating islet-derived 1)
- Lrat (lecithin-retinol acyltransferase (phosphatidylcholine-retinol-O-acyltransferase))
- Igh-VJ558 (immunoglobulin heavy chain (J558 family))
- Gpr183 (G protein-coupled receptor 183)
- Gdf10 (growth differentiation factor 10)
- Igkv4-55 (immunoglobulin kappa variable 4-55)
- Tdrp (testis development related protein)
- 5330403D14Rik (RIKEN cDNA 5330403D14 gene)
- 4930595D18Rik (RIKEN cDNA 4930595D18 gene)
- Siglecg (sialic acid binding Ig-like lectin G)
- Prss3b (serine protease 3B)
- Shisa2 (shisa family member 2)
- Cr2 (complement receptor 2)
- Ifitm6 (interferon induced transmembrane protein 6)
- Dph5 (diphthamide biosynthesis 5)
- AI314604 (expressed sequence AI314604)
- Clps (colipase, pancreatic)
- Zbtb18 (zinc finger and BTB domain containing 18)
- Fcer2a (Fc receptor, IgE, low affinity II, alpha polypeptide)
- Cel (carboxyl ester lipase)
- Tnfrsf13b (tumor necrosis factor receptor superfamily, member 13b)
- Cd209a (CD209a antigen)
- Pnliprp1 (pancreatic lipase related protein 1)
- Mirt1 (myocardial infarction associated transcript 1)
- Klf2 (Kruppel-like transcription factor 2 (lung))
- Foxp1 (forkhead box P1)
- Klra8 (killer cell lectin-like receptor, subfamily A, member 8)
- Niban3 (niban apoptosis regulator 3)
- Igkv4-72 (immunoglobulin kappa chain variable 4-72)
- Ifnz (interferon zeta)
- Crisp3 (cysteine-rich secretory protein 3)
- Abca8a (ATP-binding cassette, sub-family A member 8a)
- Dtx1 (deltex 1, E3 ubiquitin ligase)
- Sycn (syncollin)
- E230012J19Rik (RIKEN cDNA E230012J19 gene)
- Prss2 (serine protease 2)

Gene set: gammaherpesvirus 68 (MHV-68)_mouse_spleen_GDS4775_microbe:108
Study: GDS4775
